Organism: Homo sapiens
Source: Enrichr library LINCS L1000 Chem Pert
Set type: genes differentially expressed after treatment with a drug or compound
Resource: https://clue.io/

Up-regulated or higher (17):
- AASS (aminoadipate-semialdehyde synthase)
- BAHCC1 (BAH domain and coiled-coil containing 1)
- C2orf68 (chromosome 2 open reading frame 68)
- CAPRIN1 (cell cycle associated protein 1)
- CASKIN2 (CASK interacting protein 2)
- CD81 (CD81 molecule)
- CDHR1 (cadherin related family member 1)
- CEP97 (centrosomal protein 97)
- CLN3 (CLN3 lysosomal/endosomal transmembrane protein, battenin)
- DICER1 (dicer 1, ribonuclease III)
- HSPH1 (heat shock protein family H (Hsp110) member 1)
- MELK (maternal embryonic leucine zipper kinase)
- NR0B1 (nuclear receptor subfamily 0 group B member 1)
- NR0B2 (nuclear receptor subfamily 0 group B member 2)
- PTK2B (protein tyrosine kinase 2 beta)
- SH3BP5 (SH3 domain binding protein 5)
- SYNGR3 (synaptogyrin 3)

Down-regulated or lower (7):
ATP8B2, FERMT2, GGCX, GOLGA1, ITCH, PIK3R4, TGFBR2

Gene list: CPC013 HT29 6H-nrb 04155-10.0
